Organism: Rattus norvegicus
Source: Enrichr library DrugMatrix
Set type: genes differentially expressed in rat or human cells and tissues after a compound
Resource: https://ntp.niehs.nih.gov/drugmatrix/

Up-regulated or higher (305):
A2m, Abhd14b, Acaa1b, Acp2, Acsl4, Adck1, Adi1, Adprs, Agxt2, Aif1, Ak3, Akr1d1, Alad, Alb, Amfr, Aph1a, Apoa1, Apoe, Arl1, Asgr1, Asic3, Asns, Atp5mf, Atp6v1c1, Bach1,
Banf1, Baz1b, Bcas2, Bri3, Bsg, C13h1orf115, C1qb, C1qc, C1s, C2, C3, C4bpa, C4bpb, C9, Cars1, Ccs, Cd302, Cd8b, Cfi, Cideb, Cisd1, Clpp, Clu, Cnpy3, Col18a1,
Copb2, Cope, Cops9, Copz1, Copz2, Cox17, Cp, Cpb2, Cpn1, Cpt1a, Creg1, Creld2, Cstb, Ctdsp1, Cyp1a2, Cyp2a2, Cyp2c22, Cyp2c6, Cyp3a18, Cyp51, Dazap1, Decr1, Degs1, Dhrs1, Dnajc3,
Dph3, Dpys, Dram2, Ebp, Eci3, Eef1b2, Eef2, Lbp, Eif2s2, Eif4ebp1, Emc3, Enpp2, Erp29, Etf1, Exosc4, F10, F5, Fabp7, Fam32a, Fcf1, Fcgr3a, Fcgrt, Fcna, Fgb, Fkbp11,
Fmo5, Gabarap, Gadd45a, Gars1, Gc, Gdf15, Gdi2, Gemin6, Ghr, Glyatl2, Gmppa, Gss, Gys2, Hacl1, Hadhb, Herpud1, Hmgn1, Hp, Hprt1, Hsbp1, Hsd17b2, HSD3B, Hspa8, Iah1, Idi1,
Igfbp2, Insyn1, Irf1, Isyna1, Itm2c, Jade1, Jagn1, Jtb, Kansl2, Katnbl1, Kdelr1, Kdelr2, Pnp, Klkb1, Lamtor1, Lamtor4, Larp4b, Lars1, Lcn2, Manf, Mat1a, Mbd3, Mbl1, Mgat2, Minpp1,
Mpc1, Mrpl18, Mrps24, Msmo1, Msrb1, Mvk, Myd88, Ndufa3, Ndufa5, Ndufb11, Ndufb8, Nipsnap1, Nme2, Npc2, Nqo1, Nrbp2, Nupr1, Orm1, Osbpl9, Ostf1, P4hb, Pcolce, Pcsk6, Pdia3, Pdia4,
Pemt, Pgap6, Pigu, Pkp2, Pla1a, Plac8, Plau, Plekhb1, Plpp2, Plxnb1, Pold4, Pole4, Polr2c, Polr2i, Ppp1ca, Prdx2, Prkd3, Prph, Prxl2b, Psma4, Psmb10, Psmb7, Psmd4, Psme1, Psme2,
Psph, Puf60, Pxmp4, Rab5if, Rad23b, Rarres2, Rbm25l1, Rbm8a, Rcl1, Rdh11, Reln, Retsat, RGD1561181, RGD1565157, Rnd2, Rnf139, Rnf7, Rpl10a, Rpl18, Rpl21, Rpl29, Rpl32, Rpl39, Rps10, Rps11,
Rps17, Rps19, Rps20, Rps3a, Rps8, Rrbp1, RT1-Da, S100a9, Sar1b, Sars1, Sc5d, Sdc2, Sdf2l1, Sec11a, Sec11c, Sec22b, Selenow, Sephs2, Serp1, Serpina10, Serpina11, Serpina3n, Serpind1, Serping1, Sertad1,
Slc17a5, Slc22a7, Slc25a33, Slc27a2, Slc38a3, Slpi, Smim14, Snrnp25, Snx3, Sod2, Srm, Srrm2, Ssr2, St3gal6, Stap2, Stard10, Stat2, Stat3, Stbd1, Swi5, Tceal9, Tln2, Tm4sf4, Tm9sf2, Tmed10,
Tmed2, Tmed9, Tmem14c, Tmem176a, Tmem205, Tmem248, Tmem256, Tmem50a, Tmt1a, Tnfrsf9, Tor1a, Tprg1l, Tpsb2, Tpt1, Tram1, Txn1, Tyrobp, Ube2z, Ubl4a, UGT1A6, Ung, Urah, Vps29, Vtn, Wbp1l,
Xylb, Yipf5, Ypel3, Zeb1, Zfp536

Down-regulated or lower (295):
Mgmt, Ibsp, Smad5, Rcbtb2, Cdo1, Dpp4, Nr1h4, Tubb4b, Tspan12, Akr7a3, Hebp1, Hmga2, Pcca, Stac3, Gbe1, Dpyd, Nptxr, Adora3, Echdc2, Grhpr, Bmal1, Dhtkd1, Pmvk, Ran, Sod1,
Acadl, Pnrc1, Maob, Pgam1, Ldha, Atp5f1c, Fth1, Pon1, Azgp1, Lipc, Adtrp, Vkorc1, Ndufb10, Slc25a25, Ola1, Gpha2, Spp2, Dcxr, Fmo1, Rnf8, Marf1, Cyp7a1, Papss2, Tsku, Spc24,
Hsd17b10, Insig2, Nlgn2, Pccb, Psmb4, Ephx2, Apoc1, Rpl12, Tars1, Cox5a, Acadm, Bkgd, Rab11a, Vps51, Akr1c14, Fasn, Znrf1, Tst, Atp5pb, Ltap1, Sparc, Phb2, Csad, Fads2, Atp5mc1,
Sult1e1, Cdkn1a, Adh1c, Psmc2, Eif2s1, Ugdh, Kynu, Cyp2e1, Serpina3m, LOC100125365, Slco2b1, Agt, Aldh3a2, Peli1, Baat, Eif5, Rpl23, RGD1564906, Furin, Acly, Rida, Ldhal1, Fbp1, Pgrmc1, Khk,
Esd, Ang, Rrp7a, Psma5, Ppa1, Vdac2, Serpina3c, Nfe2l2, Aadac, Atp5mc3, Tbce, Slc22a1, Cyp4f6, Pecr, Arap1, Apoa5, Rpsa, Itih4, Pebp1, Pklr, Inpp5d, Rbp1, Pah, Hspb3, Gsta2,
Lhpp, Icam1, Me1, Pgk1, Sult2a1, Pitpnb, Ddc, Mtarc2, Gjd2, Mpnd, Rps15, Nit2, Upb1, Sigmar1, Slc22a18, Pck1, Cth, Dnase1l3, Fetub, Ethe1, Selenbp1, Hspe1, Suclg1, Tacr1, Dgat2,
Ephx1, Havcr1, Cavin3, LOC120101643, Echs1, Calm2, Fah, Nipsnap3a, Gstm1, Gsta3, Ndufb5, Chst10, Egfr, Pigr, Agpat2, Cyb5a, Hal, Ugt2b15, Srd5a1, Perp, Hnrnpm, Tat, Hmgcs1, Crem, Aifm1, Nrep,
Acaa2, Cyp17a1, Sccpdh, Gck, Atp5f1a, Abcc6, Depp1, Slc10a1, Acy1, Rnase4, Popdc2, Gckr, Cxcl12, Clpx, Glod5, Acsm2, Itpa, Ahcy, Tsc22d1, Akap4, Abcc2, Alcam, Hao2, CES5, Zfp36l1,
Nr1h3, Acsl1, Lypla1, Ctsf, Tent2, Scp2, Fads1, Mrpl28, Vrk3, Acsl3, Mrps23, LOC302085, Npm1, Cdc50a, Hsd17b12, Fabp1, Cmbl, Cyp3a23-3a1, Ugp2, Cib2, Ftcd, Dynlt3, Stmn1, Mrpl16, Ppp1r3c,
Kcna2, Wfdc2, Timm8a1, Psmd2, Cd14, Stt3b, Abcb11, Slc25a3, RGD1565889, Fahd2a, Arhgef19, Mgst1, Lias, Slc25a30, Prodh1, Ptgis, Hrg, G6pc1, Aldh6a1, Mag, Mrps7, Dio1, Nnt, Enpp3, Comt,
G0s2, Ces1c, Macrod1, Slc7a9, Prodh2, Ptgr1, Gamt, Cd74, Slco1a1, Haao, Notch2, Avpr1a, Uqcrc2, Acox2, Abat, Nme3, Mif, Rpl10, Itih3, Ca5a, Slc39a4, Prpsap2, Mrpl15, Tfrc, Gjb1,
Sert1, Tcp1, Cdk1, Mcee, Cyp2c11, Selenop, Dusp3, Urod, Ca3, Serf2, Bckdhb, Abcb6, Rpl6, Gnmt, Cyp2f4, Lage3, C1qbp, Otc, Cpq

Gene set: Sulindac-64 mg/kg in Corn Oil-Rat-Liver-1d
